MCF7 TRAMETINIB 1ΜM 24H
Homo sapiens, Enrichr library Sciplex Drug Perturbation Signatures 2025

Set type: genes differentially expressed after treatment with a drug or compound
Resource: https://jaspar.elixir.no/

Up-regulated or higher (500):
KAT6B, PDE8A, EVI5, RTN3, COPB2, GREB1, LGR4, TESK2, SGSM2, LMF1, RDX, GAPDH, COBLL1, TGOLN2, IFT122, ADNP, LGALS12, UBE3C, TMEM164, CD44, SNX29, REV3L, FGF12, GNB2, AFF4,
GPER1, PCED1B, GSR, GRN, ARSD, CELSR1, RAB30, SGMS1, IGFBP5, UBL5, ADAMTS19, NCKAP5, B2M, VPS13D, HECTD1, DPF2, RBM3, LIMK2, NCBP2, SMARCA4, EXOC6B, PARP8, CSDE1, CD55, MYO16,
IFI6, ABCA3, KDM5B, CLIP1, NR3C1, FGD4, TXNRD1, QPRT, SFXN2, JAK1, MORF4L2, SEC24A, TAOK1, ADAMTS9, KLHDC10, TBX2, ISG15, ZKSCAN1, CTNNA3, EPHA6, SULT2B1, GSK3B, SNX8, SLIT2, ELP2,
SYBU, MKNK2, PWWP2B, EXOC7, ZRANB1, VKORC1L1, NOS1AP, CERT1, SCUBE2, USP47, ZHX2, MYLIP, ZMYND8, MB21D2, SMIM14, ABCA12, SH3RF1, ABHD12, KIAA0513, EDF1, DDX39B, PPM1K, ARMH3, MRFAP1, TENM3,
FKBP8, DCAF5, ARHGEF3, SPSB1, CD9, LARP1, ADCY1, SACK1B, APOOL, MTMR12, WDR81, ANXA11, NRCAM, TACC1, YAP1, UBE2E2, ZDHHC17, NR2F2, RBBP7, RBMX, OAZ1, TENT2, H4C8, NXNL2, AFDN,
MPP7, CGN, SLC26A2, RPN1, PERP, PAN3, CHMP1A, SPPL2A, MMP16, KLK11, STXBP5, ZNF652, TBC1D9, TUBGCP2, NRG3, DSCAM, TBCA, ATRNL1, DOCK8, COX4I1, CERS6, KMT2E, SLC38A1, CD24, ATP1B1,
SERF2, IRS1, IMMP2L, SSBP4, ZNHIT1, YWHAB, ARID4A, SPOPL, SLC25A30, SELENBP1, JAK2, LRP1B, NELL2, CERS2, KDM4C, TUT7, STARD10, MRTFB, HECW2, CMBL, SPNS1, SIAH2, SLC38A12, RHPN2, ANXA6,
CATSPERG, KDM7A, CALCR, GOLPH3, SNX4, PARD3B, ZNF786, PPFIA1, RBM5, MYL6, ITPA, TOB1, UBE2G1, COX19, NDUFA1, PGR, CDK13, CUL4B, CALM1, DBT, GRHL2, PCNX4, HIP1, CHLSN, SCAF11,
AFTPH, YWHAZ, MXD4, ARID2, PRDX1, EHMT1, UBE4B, P2RX4, LARGE1, UBR3, CDH18, TEAD1, H2BC5, PXDN, TAOK3, LRBA, MAFB, TOR1AIP1, CCDC186, TMED8, SLC9A2, ITPRID2, PBRM1, KCNK5, MIPEP,
RUSC2, STX16, NHERF1, TULP4, ZMYND11, PRR12, FZR1, DNAJB6, S100A14, GNB1, CA2, TSPAN15, ATXN1, BRMS1L, RBM33, RBL2, PPP2R3C, CD59, ITGAV, BCOR, WASHC4, AREL1, PREX1, ATP6V1G1, SIPA1L1,
THRB, PKN1, H2BC8, TMEM181, KCNK1, CTNND2, TGFB2, EPB41L1, LRRFIP2, GSTK1, AMZ1, GALNT6, DOP1A, WWC2, R3HDM2, CCDC159, MYB, NBPF15, TEX14, MAST4, NCAM2, RABGAP1L, SHISA9, PPM1H, LARP4B,
UNC13B, TRERF1, PIK3R1, JMY, PTEN, KLHL4, PPP4C, ATIC, LMBR1, UQCRC1, ZFX, ZC3H6, CPA6, GPC6, AUTS2, TMCC1, ZMYM2, PUM1, SYNJ2BP, PDCD4, GFRA1, CAND1, EPS15, BRCC3, ANK3,
ABCA2, MUC1, CAPN1, RPL37A, RGS6, KRT8, EP300, ABHD17B, GOLGA4, LLGL2, GLRA3, HSPB1, PCDH7, VEPH1, FYCO1, HDAC8, PCDH9, RHOBTB3, JARID2, NAALADL2, ERBB4, AHNAK, SOX4, DCAF7, MAN1A1,
ZNF800, RALGAPA1, LURAP1L, SYTL4, FNBP4, GOLGB1, FRMD5, RPL31, DDAH1, UBE2M, B3GALNT1, PAWR, ERBIN, PLXDC2, HIVEP3, SLC39A11, TOP6BL, SCARB2, DIAPH2, FLNB, LGALS3, CLIC3, TRPC4AP, FAF2, DLG5,
SPIRE1, RABEP1, CITED4, CDSN, H2AC6, NUCB2, GNG5, ASTN2, MAPK14, MROH1, ZC3H18, FBXW11, FUBP1, UST, MALRD1, TPD52L1, ACTN4, SLC30A5, TMEM205, TRAK2, GID8, P4HTM, RNASE12, VEZT, INO80D,
PKIB, MTPN, NPEPPS, PKN2, TM7SF2, UBA6, APPBP2, AXIN1, SLC24A3, ZFHX3, RALGPS1, ARHGAP32, REST, DDX5, ANXA9, ASH1L, NECAB1, MAVS, LETM1, CRYBG1, MLLT3, USP8, ATRX, RAB25, BAG3,
RAB11FIP1, GPATCH2, IFITM3, THAP6, TCEAL4, MPG, AMBRA1, IFI27, KLHL5, PDIA3, TMC4, DZIP3, CXCL12, ATP6AP1, STAU2, DDI2, DCTN1, FKBP4, CCSER1, KDM3B, ZNF33B, PLXNA3, DCAF4, RABGAP1, GNGT1,
CADM1, YY1, GATA3, MEGF9, RPL30, MYOF, MAF1, ANXA3, COL4A5, HMCN1, DMWD, PHF21A, ARHGEF10L, PPP2R2A, ARHGAP24, KRT19, FBXL4, CATSPERB, SLC9A1, UBP1, SNTB2, PDIA4, ZBTB11, ATP6V0D2, BCAS3,
GOLGA2, FAM217B, DDR1, LPGAT1, RPL11, ELOF1, CCDC12, ARRDC1, DENND4A, PARP4, SEMA3C, TMEM64, RPL5, SPTAN1, ZNF429, ANO10, SRPK2, GRIK5, RNF43, ABCC5, MARK3, PACS1, DNAAF9, TMEM120B, IKZF2,
PAFAH1B2, CSNK1A1, RCL1, TBC1D9B, AMOTL1, PTPN21, SYT1, RPLP2, FTSJ3, DCDC2, ARMC9, BLVRB, TCF7L1, RXRA, BASP1, BICRAL, RPL22, TMEM192, CASP6, SPACA6, HS3ST3A1, LRRFIP1, ANKRD50, SRGAP1, ERC2

Down-regulated or lower (499):
ACBD6, ACSL3, ADGRG6, AFG2A, AGAP1, AGO2, AGR2, AK1, AMMECR1, ANKRD11, ANKRD28, ANKS1B, ANP32B, AP2M1, APBB2, APLP2, APP, ARB2A, AREG, ARF1, ARF4, ARFGEF3, ARID1B, ARID4B, ARPC2,
ASCC3, ASF1B, ASPM, ATAD2, ATP13A3, ATXN2, AURKA, BAZ1A, BCAS1, BLTP3A, BMP7, BRCA1, BRCA2, BRIP1, BRWD1, BSG, BTAF1, BZW2, CA12, CALR, CAMK1D, CAMKMT, CAPN7, CASK, CBL,
CCDC14, CCDC170, CCN5, CCND1, CCNT1, CD151, CDC25C, CDCA4, CDK5RAP2, CDPF1, CDR2, CDV3, CELSR2, CEMIP2, CENPF, CENPK, CENPP, CEP350, CFAP44, CGGBP1, CKAP5, CLDN7, CLIC4, CLSTN2, CMIP,
CMSS1, CNKSR3, CNOT6, COA1, CREB1, CREBBP, CSE1L, CST3, CTBP2, CTCF, CTSD, CUEDC1, CUL2, CUL3, CUX1, CYB561, CYP20A1, CYRIB, DAAM1, DDX6, DEPDC1B, DHDDS, DHTKD1, DIAPH1, DIAPH3,
DICER1, DIP2B, DLGAP3, DNAJC5, DNASE1L1, DNMBP, DNMT1, DOCK1, DOP1B, DPM1, DSPP, DSTYK, DTNA, E2F3, ECE1, ECHDC1, EEF1A2, EEF2, EGR1, EIF2S3, EIF3A, EIF4EBP2, EIF4G1, EIF5, EMP2,
ENO1, EPB41L2, EPS15L1, EXT1, FAF1, FANCA, FANCC, FANCD2, FANCI, FBXL17, FGF13, FMN1, FNBP1, FNDC3B, FOXK2, FOXP1, FRYL, G2E3, GALNT10, GAN, GATAD2A, GATAD2B, GLYR1, GMPS, GNA12,
GNA14, GNAQ, GPRC5A, GSE1, GTF3C4, H3-3B, HDGFL3, HELLS, HIF1A, HLCS, HNRNPC, HNRNPF, HNRNPU, HP1BP3, HSP90AA1, HSP90AB1, HSPD1, IER2, IGF1R, INF2, INO80, INPP4B, INSR, INTS8, IPO9,
IQANK1, IQCE, IQGAP1, IQSEC1, ITGA3, ITGB1, ITGB4, ITGB5, JMJD1C, KAZN, KCNMA1, KCTD3, KDM4B, KIF11, KIF14, KIF20B, KIF2A, KIF5B, KMT2A, KNL1, KPNB1, KTN1, KYNU, LAPTM4B, LDLR,
LDLRAD4, LITAF, LNPEP, LOC102724023, LONRF2, LSM14A, LY6E, MACF1, MACROD1, MACROD2, MAML3, MAP3K1, MAP3K14, MAP3K20, MAPK8, MARCHF6, MASTL, MAZ, MBNL1, MCCC2, MCM4, MCM7, MECP2, MED13L, MED27,
MGAT5, MGP, MICU1, MIDEAS, MIS18BP1, MKI67, MLEC, MMS22L, MRPL13, MRTFA, MSH2, MSI2, MTA3, MVD, MYADM, MYBL1, MYBL2, MYH14, MYH9, MYO1E, MYO5C, MZT2B, NASP, NCAPG2, NCOA2,
NCOA3, NDC1, NEBL, NECTIN2, NEO1, NETO2, NF1, NFAT5, NFATC2, NFIB, NHS, NOP58, NPAS3, NPM1, NPTN, NRIP1, NRP1, NSD2, NSMCE2, NT5C2, NT5C3A, NTN1, NUCKS1, NUP107, NUP210,
NUP62, NUSAP1, ORAI2, OSBPL10, OSGIN2, P4HB, PABPC1, PARD3, PARD6B, PARN, PBX1, PCMT1, PCNT, PDXK, PFDN4, PGCKA1, PGPEP1, PHACTR2, PHF14, PHIP, PI4KA, PIP4K2A, PITPNC1, PMEPA1, POGZ,
POLA2, POLG2, POLK, PPIB, PPM1D, PPM1E, PPP4R3A, PPP6R3, PRAG1, PRIM2, PRKAG2, PRKDC, PRR11, PRRC2C, PSMD1, PSMD5, PTK2, PTPN1, PTPN3, PTPRE, PUS7, QKI, RAB7A, RACK1, RAD23A,
RAD51B, RANBP17, RAPGEF1, RBL1, RBM6, REEP3, REEP5, RERG, RFWD3, RMND5B, RNASE3, RNF24, RNGTT, ROCK1, RORA, RPL10A, RPL12, RPL13A, RPL23A, RPL32, RPL34, RPL35, RPLP1, RPRD1A, RPS16,
RPS19, RPS2, RPS21, RPS29, RPS3, RPS6, RTN4, RUNX1, RUVBL2, SAMD4B, SAP130, SBNO1, SCCPDH, SCD, SCRN1, SDK1, SEC11A, SEPTIN6, SEPTIN9, SERPINA3, SET, SETD5, SF3B3, SFI1, SGCG,
SGPP1, SHCBP1, SIDT1, SIL1, SINHCAF, SIPA1L3, SKA2, SKIL, SLC16A6, SLC1A5, SLC25A25, SLC25A36, SLC38A2, SLC38A9, SLC39A6, SLC9A7, SLTM, SLX4IP, SMAD3, SMARCC1, SMC4, SMCHD1, SMG1, SMURF1, SMYD3,
SPIDR, SPINT2, SPPL3, SPRED2, SPTBN1, SPTLC2, SPTSSB, SQLE, SRGAP2, SRSF4, SSR4, ST8SIA6, STK24, SUCLG2, SULF2, SUMF1, SUPT3H, SYAP1, SYNCRIP, SYNE2, SYTL2, TACC3, TAF1B, TANC2, TANK,
TBC1D5, TBC1D8, TBL1XR1, TET2, TET3, TFF1, TFF3, THADA, THSD4, TIAM1, TJP1, TMBIM6, TMEM150C, TMEM178B, TMEM245, TMEM63A, TMEM87A, TMPO, TMPRSS4, TMSB4X, TMTC2, TMX4, TNRC6B, TOP2A, TOPBP1,
TPM3, TPM4, TPST1, TPX2, TRAP1, TRAPPC9, TRIM37, TRIP11, TRIQK, TRPS1, TSEN2, TTC28, TUBA1B, TUBB, TUBD1, UBC, UBE2K, UBE4A, UBL3, UBR4, UGDH, UPF2, USP32, USP34, USP37,
USP4, USP6NL, UTP4, VMP1, WDHD1, WDR20, WDR83OS, WEE1, WNK1, WWOX, XBP1, XPO1, XRCC2, XRN2, ZDHHC20, ZDHHC7, ZFAND3, ZFR, ZNF217, ZNF367, ZNF638, ZNF721, ZSWIM5, ZSWIM6
